Organism: Homo sapiens
Source: Enrichr library LINCS L1000 Chem Pert
Set type: genes differentially expressed after treatment with a drug or compound
Resource: https://clue.io/

Up-regulated or higher (168):
AASS, ABCA4, ABCD3, ABR, ADAMTS8, ADCYAP1, ADH5, AFF1, AGO2, AK2, AKR1B1, AMZ2, APOOL, AQP1, ARHGAP19, ARHGAP22, ARHGAP28, ARHGEF3, ARID5B, ASB8, ATOSB, ATXN10, BATF, BCL10, BCLAF1,
BIRC2, C19orf53, CACNG4, CACNG5, CALU, CAPZA2, CARMIL1, CCKAR, CCL25, CCND1, CCR9, CD44, CDC27, CDHR1, CDKN2D, CEP76, CFH, CLCNKB, CLDN7, CLIP1, CNMD, COL10A1, CPD, CSF2RA, CTRB2,
DAPK1, DCAF11, DDX18, DDX28, DGCR11, DICER1, DNMT1, DOCK9, DPYSL4, DTL, DTNA, DUSP5, DVL1, DYNC1LI2, EHD2, EMC7, FAIM, FLJ42627, FOXC2, FZD3, GHR, GJB3, GLP2R, GPR22, GRN,
GTF2H2B, GTF2H3, HAVCR1, HEBP1, HEMK1, HIGD2A, HLF, HLTF, HNF4G, HOMER2, HSP90B1, IBTK, IDUA, IFNGR1, IL13RA1, IL16, IL27RA, IPO7, IQGAP1, ISYNA1, ITGA2B, ITGB3, JPT2, KAT7, KCND2,
KCNJ12, KCNJ3, KCNQ2, KCNS1, KIF18B, LAMA2, LAMB4, LAP3, LOC100505650, LOXL3, MACO1, MAPRE3, MELK, MMP1, MRM1, NOTCH1, NPHP1, NPHP4, NPTN, NR0B1, NR0B2, NR2F6, NR4A3, NUDT21, NUP214,
OCEL1, OGFRL1, OR10H2, OR10J1, PAX4, PCLAF, PHGDH, PHKB, PIP4K2A, PLCE1, PNLIPRP2, PPP1CC, PRKAG2, PROM1, PRPF18, PRY, PTK2B, PTPRF, REG1CP, RGS9, RNGTT, SHTN1, SIRT3, SMC1A, SMYD3,
SUB1, TBC1D1, TCP11L1, TG, TGFB2, TLCD3A, TLL2, TM9SF1, TMEM158, TRPM3, UTP14A, UTP25, XK, ZC3H7B, ZNF148, ZNF512B, ZWINT, ZXDC

Down-regulated or lower (144):
- ABCG1 (ATP binding cassette subfamily G member 1)
- ACAT1 (acetyl-CoA acetyltransferase 1)
- ACTB (actin beta)
- ADAMTS2 (ADAM metallopeptidase with thrombospondin type 1 motif 2)
- ADD3 (adducin 3)
- ADM (adrenomedullin)
- ADO (2-aminoethanethiol dioxygenase)
- AGBL2 (AGBL carboxypeptidase 2)
- ALDH9A1 (aldehyde dehydrogenase 9 family member A1)
- ALX4 (ALX homeobox 4)
- AMBN (ameloblastin)
- AMDHD2 (amidohydrolase domain containing 2)
- APPBP2 (amyloid beta precursor protein binding protein 2)
- ARHGAP25 (Rho GTPase activating protein 25)
- ARHGAP33 (Rho GTPase activating protein 33)
- ARHGEF7 (Rho guanine nucleotide exchange factor 7)
- ARL3 (ARF like GTPase 3)
- ARMH3 (armadillo like helical domain containing 3)
- ASB1 (ankyrin repeat and SOCS box containing 1)
- ASGR2 (asialoglycoprotein receptor 2)
- ATF7IP (activating transcription factor 7 interacting protein)
- ATP5MG (ATP synthase membrane subunit g)
- B3GALT2 (beta-1,3-galactosyltransferase 2)
- B4GALT3 (beta-1,4-galactosyltransferase 3)
- BABAM2 (BRISC and BRCA1 A complex member 2)
- BCAT1 (branched chain amino acid transaminase 1)
- BEND5 (BEN domain containing 5)
- BLNK (B cell linker)
- BLOC1S1 (biogenesis of lysosomal organelles complex 1 subunit 1)
- BLVRA (biliverdin reductase A)
- BMP7 (bone morphogenetic protein 7)
- BPIFA1 (BPI fold containing family A member 1)
- BUB1 (BUB1 mitotic checkpoint serine/threonine kinase)
- CACNA1I (calcium voltage-gated channel subunit alpha1 I)
- CACNA1S (calcium voltage-gated channel subunit alpha1 S)
- CACNB1 (calcium voltage-gated channel auxiliary subunit beta 1)
- CALM1 (calmodulin 1)
- CASP6 (caspase 6)
- CCDC28B (coiled-coil domain containing 28B)
- CCT8 (chaperonin containing TCP1 subunit 8)
- CD1B (CD1b molecule)
- CD24 (CD24 molecule)
- CD6 (CD6 molecule)
- CEP135 (centrosomal protein 135)
- CHEK2 (checkpoint kinase 2)
- CIB2 (calcium and integrin binding family member 2)
- CISD1 (CDGSH iron sulfur domain 1)
- CNOT4 (CCR4-NOT transcription complex subunit 4)
- COG4 (component of oligomeric golgi complex 4)
- COPB2 (coat protein complex I subunit beta 2)
- CPSF1 (cleavage and polyadenylation specific factor 1)
- CREBBP (CREB binding lysine acetyltransferase)
- CSNK1A1 (casein kinase 1 alpha 1)
- CSNK2A1 (casein kinase 2 alpha 1)
- CYLD (CYLD lysine 63 deubiquitinase)
- CYP2A7 (cytochrome P450 family 2 subfamily A member 7)
- CYP3A43 (cytochrome P450 family 3 subfamily A member 43)
- CYP4A11 (cytochrome P450 family 4 subfamily A member 11)
- DARS1 (aspartyl-tRNA synthetase 1)
- DAXX (death domain associated protein)
- DCAF7 (DDB1 and CUL4 associated factor 7)
- DCLK2 (doublecortin like kinase 2)
- DDX3X (DEAD-box helicase 3 X-linked)
- DHRS2 (dehydrogenase/reductase 2)
- DHRS9 (dehydrogenase/reductase 9)
- DLD (dihydrolipoamide dehydrogenase)
- DNAH3 (dynein axonemal heavy chain 3)
- DPP4 (dipeptidyl peptidase 4)
- DTNB (dystrobrevin beta)
- DTYMK (deoxythymidylate kinase)
- DYRK1B (dual specificity tyrosine phosphorylation regulated kinase 1B)
- EBP (EBP cholestenol delta-isomerase)
- EGFR (epidermal growth factor receptor)
- EIF5A (eukaryotic translation initiation factor 5A)
- ELP5 (elongator acetyltransferase complex subunit 5)
- ETS2 (ETS proto-oncogene 2, transcription factor)
- ETV5 (ETS variant transcription factor 5)
- EXOC2 (exocyst complex component 2)
- FAM184A (family with sequence similarity 184 member A)
- FH (fumarate hydratase)
- FKBP4 (FKBP prolyl isomerase 4)
- FLOT1 (flotillin 1)
- FPGT (fucose-1-phosphate guanylyltransferase)
- GARNL3 (GTPase activating Rap/RanGAP domain like 3)
- GATA3 (GATA binding protein 3)
- GCAT (glycine C-acetyltransferase)
- GEMIN4 (gem nuclear organelle associated protein 4)
- GFOD1 (Gfo/Idh/MocA-like oxidoreductase domain containing 1)
- GGA1 (golgi associated, gamma adaptin ear containing, ARF binding protein 1)
- GGTLC2 (gamma-glutamyltransferase light chain 2)
- GNG11 (G protein subunit gamma 11)
- GRAMD1C (GRAM domain containing 1C)
- GYG2 (glycogenin 2)
- H2BC8 (H2B clustered histone 8)
- HAND2 (heart and neural crest derivatives expressed 2)
- HBB (hemoglobin subunit beta)
- HDGFL3 (HDGF like 3)
- HLA-DMA (major histocompatibility complex, class II, DM alpha)
- HPCAL4 (hippocalcin like 4)
- HROB (homologous recombination factor with OB-fold)
- HS3ST1 (heparan sulfate-glucosamine 3-sulfotransferase 1)
- ICAM1 (intercellular adhesion molecule 1)
- IDH2 (isocitrate dehydrogenase (NADP(+)) 2)
- INPP1 (inositol polyphosphate-1-phosphatase)
- IPO13 (importin 13)
- KDSR (3-ketodihydrosphingosine reductase)
- KIF14 (kinesin family member 14)
- LINC01565 (long independently transcribed non-coding RNA 1565)
- LMF2 (lipase maturation factor 2)
- LPGAT1 (lysophosphatidylglycerol acyltransferase 1)
- LYRM1 (LYR motif containing 1)
- MAPKAPK2 (MAPK activated protein kinase 2)
- MSH6 (mutS homolog 6)
- NFIB (nuclear factor I B)
- NPRL2 (NPR2 like, GATOR1 complex subunit)
- NRAS (NRAS proto-oncogene, GTPase)
- P4HTM (prolyl 4-hydroxylase, transmembrane)
- PCM1 (pericentriolar material 1)
- PEBP1 (phosphatidylethanolamine binding protein 1)
- PIK3R4 (phosphoinositide-3-kinase regulatory subunit 4)
- PPP1R7 (protein phosphatase 1 regulatory subunit 7)
- PRB1 (proline rich protein BstNI subfamily 1)
- PTK2B (protein tyrosine kinase 2 beta)
- PTPN1 (protein tyrosine phosphatase non-receptor type 1)
- RALA (RAS like proto-oncogene A)
- RASA1 (RAS p21 protein activator 1)
- RPL23AP7 (ribosomal protein L23a pseudogene 7)
- RPN1 (ribophorin I)
- RTN2 (reticulon 2)
- SESN1 (sestrin 1)
- SIRAL2 (SIR2 antiphage like 2)
- SKIC2 (SKI2 subunit of superkiller complex)
- SKP1 (S-phase kinase associated protein 1)
- SLC22A17 (solute carrier family 22 member 17)
- SLC25A14 (solute carrier family 25 member 14)
- STAT5B (signal transducer and activator of transcription 5B)
- TIMM17B (translocase of inner mitochondrial membrane 17B)
- TMCO1 (transmembrane and coiled-coil domains 1)
- TNFRSF4 (TNF receptor superfamily member 4)
- TNFSF13 (TNF superfamily member 13)
- TP53BP1 (tumor protein p53 binding protein 1)
- TRIM2 (tripartite motif containing 2)
- TSR3 (TSR3 ribosome maturation factor)
- USP6NL (USP6 N-terminal like)

Set: CPC012 A375 6H-k784-3131-10.0
